Organism: Homo sapiens
Source: Enrichr library L1000 Kinase and GPCR Perturbations
Set type: genes differentially expressed after knockdown, knockout, mutation or overexpression of the named gene
Resource: https://clue.io/

Up-regulated or higher (300):
ACR ACSBG2 ADAMTS5 ADCY9 ADGRG3 ADIPOR1 ANGEL1 AP2S1 APIP ARHGAP26 ARHGEF2 ARHGEF38 ARID5B ARSD ASB4 ASCC1 ATF7IP ATP2A1 ATXN8OS AVPR1A BIN3-IT1 BLCAP BPHL C1orf159 C22orf46P
CACNG2 CACNG5 CAMK1G CAPN3 CARD14 CASS4 CBARP CBLB CBLIF CBY1 CD58 CDH9 CEACAM4 CEP290 CFTR CHRNB4 CIITA CLCN4 CLDN4 CNOT4 CNTNAP3B COMMD4 CRYGB CST2 CXCR6
CXXC4 CYRIB DAXX DCC DDIT4 DEDD DHX34 DKFZP434C153 DKK2 DLG2 DMAC2 DMC1 DMPK DRD1 DSTYK DTNA DTNB DUS2 EDN1 EFNA3 EFR3B EIF4A2 ELF5 ELK1 ELSPBP1
EPB41L5 EPHB3 ERI3 ERN1 EXO5 FAM149A FANCF FARP2 FCGR1A FER FGF12 FGF8 FHIP2B FLJ11710 FLJ20712 FMO4 FRMD4A GALT GAPDH GCM1 GCNT4 GDF10 GLRX GPC1 GPR153
GPR75 GRB10 GRIN1 GRIP1 GRK6 GRM5 GRN GSTCD GUCY1A2 GYS2 H2AC8 H2BC12 H4C8 HACL2 HAUS6 HCG4B HDHD5 HERC2P3 HIVEP1 HNF4G HNRNPA2B1 HS3ST3B1 HSPA12A IFNAR2 IFNW1
IKZF2 IKZF3 IL15RA IL23A IL36A INE1 ING4 INSIG1 INSL3 ITFG2 ITGB6 KALRN KCNB2 KCNJ5 KCNK2 KCNV2 KIAA0408 KLHL24 KLRA1P KNOP1 LARP7 LGALS8 LILRB5 LINC02249 LOC100127886
LOC100294145 LOC100506571 LOC100507284 LOC202181 LOC441204 LOC729164 LOC92249 LPIN1 LZTS1 MAMLD1 MAP3K13 MAPK8 MAPKAPK5-AS1 MAU2 MCOLN1 MEAK7 MGC2889 MINK1 MRPL19 MRPL4 MRPS7 MRTFA MYO10 MYOM2 NCOA3
NDST2 NDST3 NEUROG2 NFX1 NNAT NOD1 NPFF NPVF NPY4R NPY6RP NR1H2 NSUN7 NTRK3 OPRK1 OR3A2 OR3A3 OTUB1 P4HB PAM16 PCBD1 PCDHB8 PCDHGA8 PDCD6 PDE1B PDE6H
PDK2 PDPR PGRMC2 PHF14 PIN4 PKD1L1-AS1 PLLP PMFBP1 PPWD1 PRKD2 PSTPIP1 PURG PXDC1 PYGL RAB31 RAD52 RAPGEF3 RARB RASSF2 RBM4 REPS1 RERE RGS7 RNASEL RNPS1
ROBO4 RORB RP2 RPL7 RPS28 RRAS RYR2 S100A7 SCAI SCN10A SEMA7A SIK2 SLC13A4 SLC24A2 SLC25A10 SLC25A16 SLC4A10 SLCO5A1 SMARCA4 SNORA21 SNX13 SOCS7 SOX10 SOX4 SP3P
SP4 SPICE1 SPIDR SSBP2 ST8SIA3 STAMBPL1 STK25 STRN4 SUSD4 TAS2R14 TECTA TEP1 TEX13A THAP9 TMEM156 TMEM242 TMOD2 TNNI3K TNR TRAPPC11 TRAPPC6A TRIM2 TRMT44 TRPM3 TRPV5
TSPY1 TTLL5 UBA5 UNC45A USP2 USP3 ZFAND6 ZFP69B ZMYND8 ZNF177 ZNF214 ZNF225 ZNF271P ZNF391 ZNF440 ZNF451 ZNF480 ZNF549 ZNF586 ZNF695 ZNF701 ZNF711 ZNF76 ZNF778 ZPR1P1

Down-regulated or lower (300):
OCLM, GSK3A, IFNA6, SLC12A4, PDE12, OR2F1, BIRC5, LOC100131298, PPFIA3, GEMIN7, ANKMY1, AZGP1P1, PTCH2, FGF6, GGA2, TBX4, PPIA, LRFN4, FBP2, DAZL, SMIM2, MTHFR, MRC2, OR7C1, CLEC1B,
FOXN1, AKR7A2, NPHP1, TUBA8, HPS1, PHKA1, ENTPD2, DGKE, RPL13A, SLC30A5, TIMELESS, GYPE, NECTIN1, VSIG10, DDX17, ZIC4, SRY, LHCGR, PPP1R3A, PPP2R5A, H2BC3, DNAH2, CRYGC, RGSL1, MADCAM1,
CSF2, CCT6A, RBMXL2, NIN, PRDM9, PLK4, SNX24, CATSPERG, CASQ1, RPL30, TBX10, ADAM3A, REV1, SCNN1B, TASP1, NUDT7, PPIL2, PCDHB1, PBOV1, ADAM20, H2AP, TCP10L3, TAS2R7, SLC30A1, NUP85,
NAGLU, LOC400084, JAK3, FOXE3, CCDC33, FBXL18, BCCIP, RPS19, DDR1-DT, MRPS16, MRPS18C, PDCD2, IGHG1, TADA2A, NPHS1, OCM2, KCNJ14, VSX1, KCNC2, MATN4, TAAR3P, LOC100287483, YWHAH-AS1, SCIN, WDR25,
BTG4, ACTL7B, PAX3, NOS3, SUPT5H, LYN, ACTL7A, ASMT, DNAJC11, CHRNB3, KRT38, KDSR, PDLIM2, JMJD6, TULP1, RUVBL2, CHRNE, DNAI7, RGR, ANKRD34C, EXOG, HOXD12, KIR3DX1, ITGAE, NAGA,
WRNIP1, IPO5, HTR4, DCUN1D4, NUP62, HCRTR1, BOK, NCAPG2, DCAKD, HEATR1, LBX1, DSCC1, PYGO1, G6PC2, APOBEC3B, KRT3, SAA3P, ASNSD1, KLHL1, AIRE, AMELY, HNRNPA3P1, RAP2B, KRT37, FIS1,
MUC8, TRMO, RNH1, ADGRF1, POLR2I, ESRRB, HFE, GLRA1, CDK2, GFRA3, KCNH1, SLC5A4, RPL3L, PAFAH1B3, RPL9, TRPC7, RIPK1, MTRF1, BOP1, NXT1, ADCY10, COPB2, SNTB2, CCNB1, HLA-DOA,
RPS3A, PRKACG, GNGT1, ONECUT1, ZNF79, GYPA, PPA2, RRH, PHF7, LPAL2, CCDC86, H3-3B, SLC3A2, CFAP74, BRD7P3, VPS53, FZR1, CFAP410, ZNF443, UQCRC1, RPLP0, RS1, NBL1, G3BP2, CFAP46,
ACTG1, SCNN1G, TMCO1, SLC1A5, ANAPC1, XPO1, CMA1, POLA1, SP2, PUS7, LCN1, HNRNPA0, APOA2, KRT19P2, MTOR, MLEC, NOC2L, KRT84, RXFP3, ZSCAN5A, KCNK13, ENOX2, CARTPT, TWF1, RWDD2A,
UPK3A, ELAC2, LRRC41, ZMPSTE24, KLK15, NPHP4, EXOSC2, ARR3, UNC50, OR2J3, LORICRIN, ELP6, KCNQ3, AK1, THYN1, OPRL1, PARP1, SLC35H1, TRBV10-2, FAM110D, RPS6, LYZL6, CEP72, F2RL3, SLC25A30,
SOX14, CNBP, MKRN7P, GRM2, ZNF410, CATSPERZ, ARHGAP11A, ACHE, GFRA2, GART, KRTAP1-3, RPS20, NDUFA2, CFAP45, WRAP53, CAPN11, TSPAN4, VENTXP1, FOXD2, THPO, SERGEF, TFDP3, ERCC5, GRM7, LRRC42,
ATP6AP1, ZNF207, ENOPH1, INSRR, CDY1, LIMS3, CDX4, HJURP, HCRTR2, DHRS7, COG5, RPL21, IPO4, MRPL20, CYP2A7P1, SCLY, PAOX, AKAP10, LY6G6E, ADAM18, NGB, PSMD2, RUNX2, TRAIP, GSTM2

Set: INSR knockdown 96h PC3
